Set: INSR knockdown 96h MCF7
Species: Homo sapiens
Database: Enrichr library L1000 Kinase and GPCR Perturbations
Set type: genes differentially expressed after knockdown, knockout, mutation or overexpression of the named gene
Resource: https://clue.io/

Up-regulated or higher (300):
DTNB, PRKD1, INPP5K, DET1, ZNF778, RFX1, POU6F1, GBF1, ESF1, H2BC12, DENND2A, HR44, RIMS2, AAK1, RPL30, BCO1, TIAM1, PIAS3, TSNAXIP1, MYCN, NOVA2, DNAI1, GABRQ, KLHL35, GMPPA,
ZNF451, RAB3IL1, HIC1, CXCR5, KCNA4, THAP4, ATXN7L1, P2RY4, SIRT7, RPS15, MAP3K13, NR5A1, RCVRN, PIDD1, RPS7, TLR4, CRYBB3, MTHFSD, CDK20, RPL29, NTSR2, PRPF3, ZNF500, NOL7, ATP6V0A4,
FFAR3, DRC11, GPATCH4, GDAP2, GML, AVPR1A, TCF25, OPA3, OSBPL2, LRP5L, OPRK1, MECP2, EMC2, FLJ42627, GFRA2, APRT, USP5, CCN4, RPS18, RPL7A, RARB, PRDM5, QARS, RPL6, ATP10A,
PDYN, TBX4, CEP162, AKAP9, RPS13, H2BC4, DRD2, ALX3, KIAA0753, PIK3R2, SRPK2, PDE1C, KRT19P2, PIN1P1, H2BC9, LOC730101, EPB41L5, TIMM22, NFASC, KCNA10, ZNF8, PCDHA5, HIGD1B, HOXA3, FAM50B,
DCUN1D1, AIPL1, ZP2, ZNF154, ZNF304, NPHS1, PRRG2, UBTD1, DDX21, EFCAB6, EXTL1, OR10H2, AFF2, NFATC4, OR7A10, FKBP1A, PHF20, MEFV, EFCC1, MEPE, LINC03124, RPLP1, TNIP3, ARAP1, ABCD1,
RAN, SUPT7L, USP3, HHLA1, ENGASE, MAST1, MAPK8IP1, PQBP1, PIGQ, FKRP, INPP4A, H1-6, VASH1, KRT8, COLQ, SLC38A7, RPL13A, QPCTL, RDH16, FICD, CRYGA, LTB4R2, H4C7, HMGB1, EPS15L1,
TAP2, RPL41, CCNK, DUX1, ACKR5, SUGP1, PNPLA4, COPE, MRPS11, IMP4, LOC440792, PACSIN2, MRPL35, FMOD, FLJ20712, HLA-DRB4, CELF3, CRTC1, CCDC40, SPP1, MTNAP1, ASXL1, MAPKAPK5-AS1, ERC1, PES1,
PRPF31, NIPAL3, ZNF576, EEF1G, ROBO4, RPL23A, RSPH14, YTHDC1, ECE2, LSM6, JADE3, CDKN2D, LLPH, RPAP1, KIF17, PKDREJ, ATRX, NYX, GPR173, ZKSCAN8, TUBBP5, HMGCL, ZBTB33, RGS6, EDA,
SLC25A10, RPLP0, EIF2B4, MYLK, TRPM8, SLC4A5, B3GAT1, HSPA1L, HOXC4, ARHGEF15, COQ6, P3H3, MICA, SYT12, RAD52, CHD4, EPHA5, GARRE1, MTNR1B, PMFBP1, DRD4, PADI3, FNDC8, NCDN, KIF25-AS1,
DBT, BTBD18, FDFT1, SLC28A1, GBX1, ACTG1, SLC19A4P, XRCC1, FBXO3, LY9, OR7C1, HAPLN2, PCDH12, TMSB4Y, RPS27, BCL2L10, XPO7, SH3PXD2A, GEMIN7, GTF3C2, ZFHX2, SYNGR4, CYP2C9, PDZD7, PDIA2,
LOC729164, TNPO2, OSBPL7, SDK2, ZNF324, RPS6, SLC48A1, CHRNB4, SLC4A2, COPS8, EXO5, CANT1, C9ORF38, SPTBN5, PPFIA3, MTO1, CKMT2, GJA8, GJA9, IFNA2, RPS4X, NPHP4, LINC02249, EPO, H2BC7,
GSK3A, MCF2, CNNM2, MEF2D, RPL7, NBAS, TNFSF8, PLPP3, NPY6RP, SH2D3C, DMWD, LZTS1, GJC2, HCFC1, NTM, RPL4, CCDC71, MINDY2, HIF3A, WNT6, GRSF1, ANKMY1, ERICH1, ZNF75D, RXFP3

Down-regulated or lower (300):
AARSD1, ABHD17A, ADAMTS20, ADAMTSL4, ADCY10, ADRA1A, AKAP5, ALDOAP2, ALOX5, AMBN, ANKRD36BP2, AP1AR, AP4M1, APH1A, ARMC7, ATP1B4, ATXN3L, BLZF1, BMP2K, BORA, BTC, BTN2A3P, C13ORF41, C2CD5, C2orf72,
C3orf36, C9orf40, CACNA1S, CACNG5, CADM3, CARF, CBLN1, CCDC144A, CCNB1, CCNI, CCSER2, CD46, CD6, CDC14A, CDH8, CDK5R2, CDK7, CENPE, CENPO, CEP170B, CEP72, CEP97, CER1, CFL1, CGGBP1,
CGRRF1, CHAF1B, CLIC5, CLUHP3, CNGB3, CRCP, CRYBG2, CSDE1, CSN1S1, CSTF2T, CTDP1, CTLA4, DCAKD, DCUN1D2, DGKQ, DIAPH3, DMC1, DNAJC28, DOCK5, DONSON, DPY19L1P1, DSCC1, DSTNP2, DUS4L, E2F6,
EDDM3A, EGR4, EIF4EBP2, ELOA2, EMSY, EPHA4, ERC2-IT1, ESRRB, FAM182B, FANCA, FBXO40, FCRL2, FOXE3, FOXM1, FRS3, FSHR, FUBP1, GARNL3, GDF15, GLRA1, GMEB2, GNAI3, GNL3LP1, GP6, GPS2,
GSN-AS1, GTF3A, H2AX, H4C13, HELLS, HES2, HMCES, HOXD13, HTN1, HTN3, ICMT, IFNA10, IFNA8, IFT54, IGH, IGHG1, IL17A, IL25, INPP1, IQSEC3, KATNA1, KCND1, KCNQ4, KIF2A, KLF17P1,
KLHL23, KLHL7, KLRC4, KNTC1, KRT1, KRT35, KRT84, KRTAP2-4, KRTAP4-7, KRTAP9-9, LBR, LGALSL, LHCGR, LINS1, LMAN1L, LMTK2, LOC100130331, LOC100287483, LOC100287590, LOC100505960, LOC1720, LOC57399, LOC644450, LRRC14, LRRC42,
LRTM1, LSM5, LSR, LUZP4, MAGEB3, MAGEB4, MAP3K9, MARK2, MIA2, MKI67, MTHFR, MTNR1A, MYF6, MYL3, MYLK3, MYO10, N4BP3, NAG18, NDUFB2, NECTIN1, NF1, NFRKB, NOL10, NSD1, NUP54,
NUP62, NUP85, OPRM1, OR1A1, OR2F1, PARD6B, PARP11, PART1, PAX3, PAXBP1, PBX2, PCDHGB6, PDE6A, PDGFB, PDPR, PECR, PFDN6, PHAF1, PHF2, PHF24, PHLDA2, PHTF2, PIGH, PIWIL1, PLA2R1,
PLK4, POLQ, POLR2C, POLR2D, POM121, PPARA, PPDPF, PPIA, PPIAL4A, PPP1R3A, PPP1R8, PPP2R5D, PRKD3, PRO2012, PRODH2, PRRG4, PSME4, PTPN21, PTPN22, PTTG2, RAD17, RAD23B, RBBP8, RBMS2, RFC3,
RFC4, RIF1, RNASEH2B, ROS1, RPAIN, RPL24, RPS14, RPS3A, RS1, RYK, S100A13, SCD5, SCEL, SCNN1D, SCRG1, SCTR, SENP5, SETMAR, SF3A3, SGCA, SH3TC2, SIVA1, SLC22A7, SLC25A21, SLC25A42,
SLC30A5, SLC41A3, SLC4A1AP, SPATA1, SPEN, STAMBPL1, STAU2, STMN1, TBR1, TCF3, TCP1, TCP10L3, TEX13A, TEX41, THOC1, TIMM9, TLK2, TM7SF3, TNP2, TOP3A, TOR1A, TRMT9B, TRPC1, TTTY2, TXNRD2,
UBE2D2, UBE2V2, UQCRH, USH2A, USP33, USP46, USP49, VIPR2, VPS45, WDR25, WDR4, WDR55, WRAP73, WTAP, YES1, ZBTB14, ZBTB3, ZIC4, ZNF142, ZNF197, ZNF239, ZNF267, ZNF355P, ZNF696, ZNF821
